Set: PLPP5
Organism: Homo sapiens
Source: Harmonizome dataset CM4AI KOLF21J CRISPRi Gene Perturbation Atlas
Set type: gene perturbation
Association: gene-gene perturbation associations by differential expression of gene A following perturbation of gene B
Measurement: gene expression by RNA-seq
phospholipid phosphatase 5 (NCBI Entrez Gene Database, 84513)

Increased expression (272):
ADAM7, MMP3, GPR61, ZNF492, BFSP2, C11orf16, FRG2C, F5, FAM178B, MSLN, ABCA6, BARX2, AGBL1, KCNT1, CFAP45, FLT3LG, CPXM1, SIX3, APOH, PCDHGB5, NIM1K, ITIH6, WDR87, CD38, CFAP53,
NUDT17, TNR, PKP1, NPPC, KNG1, PTH2, SERPINA12, CDKN2B, DNASE1L2, CELF6, GSTM5, IGFL3, ANKRD22, SLC46A2, TMEM191B, DUXB, SKOR2, NXPH4, PTGER2, PAX5, RFX6, TRIM10, BHMT2, MPL, PTGS2,
MYO16, TSHZ1, CPLX3, PODNL1, SPACA3, RTP3, CALHM5, CCDC38, KCNE4, OLIG1, NUGGC, TAL2, SPINT3, FBLN7, TRPV3, BHLHE40, C2orf80, GMFG, UBA7, RGPD4, GYPB, PI16, CIROZ, CCN3, NIBAN3,
PHF24, SEPTIN14, ALDOB, PTH1R, OTOF, RAG2, UNC93A, CCER2, SPI1, AJM1, CGB3, LY6S, DNAAF19, LITAFD, CSP2, NPIPA6, H3C14, SMIM35, ACP4, GSTT4, GARIN1A, ELOA2, TAF9B, C15orf62, LBHD1,
FPR2, FAM153A, ZNF98, SIX6, RNF17, STKLD1, PARP3, SLC6A2, MAP3K7CL, ZNF503, OR9H1, LIPK, LTB, ASIC4, OR10AG1, ABHD15, CCR8, BHLHA9, TLR4, C10orf67, CATSPER1, MEDAG, PCDHA8, CDH5, SH2D4B,
NACA2, TBX1, NGB, LRRC36, KRT17, ITGB7, GLRB, NTN5, POTEI, GPR62, CD27, RBBP8NL, LGALS14, LGALS12, CLCA1, PTCRA, TICAM1, GAGE10, KLK4, MR1, PSKH2, LRRIQ3, COX7B2, CDHR4, LYL1,
CCDC74B, ISLR, CLRN2, PPP1R14C, LRRK2, CRYBB2, RETNLB, LYPD5, DKK4, CST1, IGF2, F10, KCNH2, SYTL4, OR5A2, RHOJ, ANGPTL6, ANXA2R, PLA2G1B, CD22, GABBR1, DNAH8, ADAM18, EIF4E1B, SFTA2,
OXER1, GALNTL5, TAS2R40, MZB1, CLCNKB, INSL3, STEAP4, RASA4, TMPRSS13, ADRA1B, DDX53, RAMP1, TGM3, OR8J1, RNASE9, MYNN, SYT5, MECOM, LHX1, TMSB15C, COL7A1, UPK3B, PRPH2, RASSF5, FCHSD1,
FBXW5, EFHB, FUNDC1, ARL5A, AHDC1, KCNK12, CCND3, TRMT10C, MICAL2, ZC3H14, DLC1, NME7, PYGL, C6orf89, MT1G, CNOT8, PFN1, DENND4B, ZNF845, SYPL1, SMTN, EWSR1, AVPI1, ZNF202, ZBTB16,
SFN, NKX3-1, MUSTN1, KLHL20, NGFR, GAS7, AAR2, ITPRIP, UGDH, AMPD2, B3GAT3, TBC1D22A, SLITRK3, LNPEP, CCNE1, CDC14A, RBPJ, NHSL2, DNAI2, PGBD4, ADAM33, TBX6, MTAP, DCLK2, GXYLT1,
CYP7B1, LDAH, APP, SLC16A12, GRIK1, RNF40, SRSF11, ATP7B, TAPBP, COPZ1, IRF2BP2, MYO5B, PIGP, PTS, CDKN2AIP, NINL, MT1H, GADD45B, PDCD6, ZFP28, PSMD14, UTF1

Decreased expression (138):
- MMP28 (matrix metallopeptidase 28)
- IGFBP5 (insulin like growth factor binding protein 5)
- EFNA1 (ephrin A1)
- GSTP1 (glutathione S-transferase pi 1)
- SLC28A1 (solute carrier family 28 member 1)
- MTMR11 (myotubularin related protein 11)
- TNFRSF19 (TNF receptor superfamily member 19)
- NHLH1 (nescient helix-loop-helix 1)
- VMAC (vimentin type intermediate filament associated coiled-coil protein)
- ACSL6 (acyl-CoA synthetase long chain family member 6)
- NUTM1 (NUT midline carcinoma family member 1)
- MYOT (myotilin)
- EME2 (essential meiotic structure-specific endonuclease subunit 2)
- MTSS1 (MTSS I-BAR domain containing 1)
- CATSPERQ (catsper channel auxiliary subunit theta)
- CA1 (carbonic anhydrase 1)
- UBE2U (ubiquitin conjugating enzyme E2 U)
- KBTBD12 (kelch repeat and BTB domain containing 12)
- PRDM16 (PR/SET domain 16)
- RBMX2 (RNA binding motif protein X-linked 2)
- TMEM233 (transmembrane protein 233)
- CSMD3 (CUB and Sushi multiple domains 3)
- RNF39 (ring finger protein 39)
- RAMP3 (receptor activity modifying protein 3)
- CFAP70 (cilia and flagella associated protein 70)
- SOX30 (SRY-box transcription factor 30)
- TLL1 (tolloid like 1)
- CDK20 (cyclin dependent kinase 20)
- LDLRAD2 (low density lipoprotein receptor class A domain containing 2)
- KCNA1 (potassium voltage-gated channel subfamily A member 1)
- TNS1-AS1 (TNS1 antisense RNA 1)
- TENT5D (terminal nucleotidyltransferase 5D)
- TTC29 (tetratricopeptide repeat domain 29)
- GARIN2 (golgi associated RAB2 interactor family member 2)
- TEX22 (testis expressed 22)
- ATP5MGL (ATP synthase membrane subunit g like)
- SIDT1 (SID1 transmembrane family member 1)
- PCDH17 (protocadherin 17)
- CD53 (CD53 molecule)
- IQCN (IQ motif containing N)
- SPACA9 (sperm acrosome associated 9)
- RBM20 (RNA binding motif protein 20)
- SPATS1 (spermatogenesis associated serine rich 1)
- HACD4 (3-hydroxyacyl-CoA dehydratase 4)
- FBXW11 (F-box and WD repeat domain containing 11)
- ZC3H7A (zinc finger CCCH-type containing 7A)
- GPC6 (glypican 6)
- PTCH2 (patched 2)
- AFP (alpha fetoprotein)
- CHCHD7 (coiled-coil-helix-coiled-coil-helix domain containing 7)
- MIS18BP1 (MIS18 binding protein 1)
- PLPP5 (phospholipid phosphatase 5)
- GTF2IRD2 (GTF2I repeat domain containing 2)
- CFAP43 (cilia and flagella associated protein 43)
- ATP9A (ATPase phospholipid transporting 9A)
- LRPAP1 (LDL receptor related protein associated protein 1)
- ZNF565 (zinc finger protein 565)
- PITPNB (phosphatidylinositol transfer protein beta)
- FECH (ferrochelatase)
- MPP7 (MAGUK p55 scaffold protein 7)
- RP1L1 (RP1 like 1)
- FBXW12 (F-box and WD repeat domain containing 12)
- CMKLR1 (chemerin chemokine-like receptor 1)
- CBLN1 (cerebellin 1 precursor)
- MYO18A (myosin XVIIIA)
- ELFN1 (extracellular leucine rich repeat and fibronectin type III domain containing 1)
- TIMM23B (translocase of inner mitochondrial membrane 23 homolog B)
- PPP1R9B (protein phosphatase 1 regulatory subunit 9B)
- APOBEC3B (apolipoprotein B mRNA editing enzyme catalytic subunit 3B)
- SLC2A6 (solute carrier family 2 member 6)
- FAM110D (family with sequence similarity 110 member D)
- ZNF536 (zinc finger protein 536)
- ZNF853 (zinc finger protein 853)
- NRXN3 (neurexin 3)
- ZNF516 (zinc finger protein 516)
- STX12 (syntaxin 12)
- NBN (nibrin)
- UFSP1 (UFM1 specific peptidase 1)
- TMED6 (transmembrane p24 trafficking protein 6)
- BMP4 (bone morphogenetic protein 4)
- CLDN10 (claudin 10)
- VCPKMT (valosin containing protein lysine methyltransferase)
- TRABD (TraB domain containing)
- TSLIG3C (tRNA splicing ligase complex subunit 3C)
- PACSIN3 (protein kinase C and casein kinase substrate in neurons 3)
- FCSK (fucose kinase)
- OCA2 (OCA2 melanosomal transmembrane protein)
- MYRF (myelin regulatory factor)
- DXO (decapping exoribonuclease)
- PIGG (phosphatidylinositol glycan anchor biosynthesis class G (EMM blood group))
- PPP1R12A (protein phosphatase 1 regulatory subunit 12A)
- ASS1 (argininosuccinate synthase 1)
- CCDC102B (coiled-coil domain containing 102B)
- TMEM37 (transmembrane protein 37)
- CTR9 (CTR9 component of Paf1/RNA polymerase II complex)
- ZBTB20 (zinc finger and BTB domain containing 20)
- PHKA2 (phosphorylase kinase regulatory subunit alpha 2)
- UROD (uroporphyrinogen decarboxylase)
- SRSF6 (serine and arginine rich splicing factor 6)
- CAPN6 (calpain 6)
- PLPPR4 (phospholipid phosphatase related 4)
- POFUT1 (protein O-fucosyltransferase 1)
- TTC39C (tetratricopeptide repeat domain 39C)
- SHF (Src homology 2 domain containing F)
- OTOG (otogelin)
- SPATA6 (spermatogenesis associated 6)
- TBXAS1 (thromboxane A synthase 1)
- DTNA (dystrobrevin alpha)
- ISG20 (interferon stimulated exonuclease gene 20)
- GDF11 (growth differentiation factor 11)
- SLC19A3 (solute carrier family 19 member 3)
- ARHGAP11A (Rho GTPase activating protein 11A)
- BAG3 (BAG cochaperone 3)
- PMPCA (peptidase, mitochondrial processing subunit alpha)
- TMSB10 (thymosin beta 10)
- TYW3 (tRNA-yW synthesizing protein 3 homolog)
- HS3ST1 (heparan sulfate-glucosamine 3-sulfotransferase 1)
- GCLM (glutamate-cysteine ligase modifier subunit)
- PDGFRB (platelet derived growth factor receptor beta)
- PET100 (PET100 cytochrome c oxidase chaperone)
- ACP1 (acid phosphatase 1)
- PPP1R13B (protein phosphatase 1 regulatory subunit 13B)
- DDRGK1 (DDRGK domain containing 1)
- PPARA (peroxisome proliferator activated receptor alpha)
- VAMP3 (vesicle associated membrane protein 3)
- NOL12 (nucleolar protein 12)
- AFF3 (ALF transcription elongation factor 3)
- MAP3K15 (mitogen-activated protein kinase kinase kinase 15)
- NFYC (nuclear transcription factor Y subunit gamma)
- ACTR5 (actin related protein 5)
- REEP5 (receptor accessory protein 5)
- SCX (scleraxis bHLH transcription factor)
- CHP2 (calcineurin like EF-hand protein 2)
- B3GALNT2 (beta-1,3-N-acetylgalactosaminyltransferase 2)
- MRPS35 (mitochondrial ribosomal protein S35)
- BEX1 (brain expressed X-linked 1)
- UBE2S (ubiquitin conjugating enzyme E2 S)
- IRF2BPL (interferon regulatory factor 2 binding protein like)
